# BRD-K00313977_-666_A375_6.0_h_10.0_um

Organism: Homo sapiens
Source: Harmonizome dataset LINCS L1000 CMAP Signatures of Differentially Expressed Genes for Small Molecules
Set type: small molecule perturbation
Association: gene-small molecule associations by differential expression of gene following small molecule perturbation
Measurement: gene expression by L1000 assay

Increased expression (36):
1060P11.3, AK4, ALCAM, ANOS1, APOLD1, ATP6V1D, AURKA, BLNK, C6orf62, CDK7, CDKN1A, CLU, CTSV, CXADR, DUSP1, EGR2, EPB41L2, FHL1, GAL, GREM1, HACD1, KLF4, MAOB, NR4A2, NVL,
PMAIP1, PTGDS, RGS5, RPS11, S100A9, SLC1A1, TMOD1, TOX3, WFS1, ZBTB18, ZFP36

Decreased expression (26):
CYP1B1, SRPX, MLLT11, CXCL8, SERPINB3, MAGEA12, BPIFA1, DDIT4, SLC39A4, TCN1, HSPA8, SERPINB2, CDCA4, PTGES, HEATR1, LYZ, HMOX1, FOSL1, HSPA6, DNAJB1, BEX1, CALB1, STX1A, FAM3C, FKBP11,
PAM
